Organism: Homo sapiens
Source: Enrichr library LINCS L1000 Chem Pert Consensus Sigs
Set type: genes differentially expressed after treatment with a drug or compound
Resource: https://maayanlab.cloud/sigcom-lincs/#/Download

Up-regulated or higher (247):
UROD, GPRC5B, MAP4K4, RAB5IF, DHRS9, TRIM14, NEFM, SPAG6, TASP1, C3, RFX5, BEX3, DNAJC12, ZC3HAV1, UNC50, ITGAE, NIF3L1, CPB1, BBOX1, SULT1A1, PDZK1IP1, AACS, RGS5, DAPK1, PHTF2,
PANK2, PCK1, GAL, PRKAR2B, ATP6V1D, HNRNPA1, PDGFRL, SP140L, PFKM, SLC2A10, TRIM2, KIF14, SHTN1, DMXL2, BAZ1A, AMDHD2, ST6GAL1, MBOAT7, FAM13A, PLK1, PREPL, AKR1C2, ABCC4, KIF1B, COL4A5,
ABCC10, AKR1B1, RUNX3, NR4A2, MDFIC, KCTD12, ADIPOQ, MTHFD1, KIF23, NHERF1, WDR6, RNF167, SFRP4, GALNT14, IPO13, UCHL1, BHLHE41, EIF5B, TNFRSF17, FKBP11, METTL17, TMEM45A, AKR1C3, BID, CHST1,
SECTM1, CKS2, TNFSF13, SEZ6L2, TMT1A, DNAJB9, CKB, PCNA, PRKACB, ELP1, SLC22A5, TFAP2C, GOLGA8A, FADS1, PPFIA1, PEG10, PCSK1, RANBP2, DDX39A, OXA1L, ITM2C, CYP1B1, PTEN, M6PR, KRT18,
THAP10, LCN2, EPB41L3, SMPDL3A, TCEAL9, OXTR, GCC2, DDX21, MAF, MUC16, GOLM1, TRIP6, TASOR, AKR1C1, PIM2, OBSL1, EVI2A, GOLT1B, MNS1, RGS1, SCD, WFDC2, MS4A12, MYBL1, CCNB2,
PSIP1, SPON1, CFH, OPN3, PLXNC1, MSMB, AKR1B10, PYCARD, EIF4A3, CXCL14, FOCAD, TFPI2, OGDHL, TWIST1, INPP4A, HLTF, LGALS2, DLD, CX3CR1, JCHAIN, TRPA1, USP48, RBM47, IL6R, SLPI,
NRIP1, TXNL4B, ACP5, GOLGA8H, SLC35G2, MICB, RPL10, SCG5, IQCK, IFI16, IFI44, CDH2, ORC1, MARCKS, CDC42, NR2F2, NEIL3, GREM1, CAPN2, P4HTM, BAZ2B, HLA-DQA1, WDR12, RTN1, RARRES1,
LY96, CPE, ADCY7, DNAJA3, KLK5, STARD7, HLA-DMB, HSPA2, ERI2, MINPP1, CASP10, SELENBP1, SPTSSA, GCLM, AQP3, PIEZO2, FHOD1, GGCT, DPP8, EXOSC4, AHNAK, CA2, AFF1, SH2B3, POU2AF1,
GRIA2, RAD51C, HERPUD1, SPCS1, CFB, NPY1R, GULP1, NETO2, ESYT1, TMEM59, SLC38A6, C2CD5, MX2, CYCS, ATG14, CD36, AQP8, SERPINE2, FCGBP, PON2, CENPU, DGLUCY, ZWINT, WT1, FOXJ3,
TXNDC9, ZNF217, GALNT12, AUH, DCLK1, SGK1, ETNK1, MED23, DEFB1, PDGFD, CCR2, CLDN8, CLCA4, CDH6, PFKFB3, SIRPA, CEACAM7, MAGEB2, PLEKHA5, ESR1, PARP2, VPS35L

Down-regulated or lower (246):
ABHD2, ACTA1, ACTB, ADIRF, AGR2, ALDH1A3, AMIGO2, ANXA3, AP2B1, APBB2, APLP2, APOA1, APOA2, APOC3, APOD, AREG, AUTS2, B4GALT6, BBX, BCAT1, BCL2A1, BPHL, BTG1, BZW2, C4BPA,
C7, CACNA2D2, CADM1, CAV2, CD163, CD59, CD69, CD82, CD9, CD99, CDK6, CDKN1A, CFD, CHEK1, CHIC2, CHMP1B, CHRDL1, CIAO3, CKM, CLIC3, COCH, COL17A1, CRISPLD2, CRK, CSRP2,
CST1, CST7, CTSB, CXADR, DDX3Y, DES, DKK1, DKK3, DMD, DPEP1, DSG3, DSP, DSTN, DUOX1, DUSP1, EFEMP1, EFNB2, EIF1AY, EIF2S3, EIF4G1, EIF5A, ENC1, EPAS1, ERP29, F2R,
F2RL1, FCGRT, FCN3, FDX1, FERMT1, FEZ1, FHL1, FOXF1, FPR1, FST, FXYD6, G0S2, GATA6, GLUL, GPATCH8, GPM6B, GPR161, GPX2, GRK5, GSTM3, HAS2, HBB, HGF, HIP1, HNRNPL,
HOPX, HOXC10, HPGD, HPRT1, HPS4, HSD17B6, IFI6, IKZF1, IL1RN, INHBB, ITGA10, ITM2A, ITPR3, JADE3, JAG1, JUP, KANK1, KLF5, KRT19, KRT23, KRT5, LAMB3, LBH, LEF1, LGR5,
LIPG, LMCD1, LMO4, LPL, LYZ, MGP, MMP10, MMP12, MMP19, MPO, MXRA7, MYH11, NBPF10, NEDD4, NFKB2, NGRN, NPR3, NR1H2, NUPR1, ODC1, OLFM4, PALLD, PCP4, PDGFRA, PDIA3,
PEBP1, PENK, PERP, PHLDA1, PIK3R1, PKIA, PKP1, PLEK2, PLPPR1, PPBP, PPP1CB, PRMT1, PTGDS, PTGIS, R3HDM4, RAB20, RAB25, RAMP1, RBBP7, RGCC, RHOB, RNF128, RRAS, S100A10, S100A14,
S100A8, S100A9, S100P, SCGB1A1, SCRG1, SELE, SELENOW, SERPINB1, SERPINB5, SERPINF1, SERTAD2, SFTPC, SLC1A1, SLC5A6, SLC6A4, SLCO4A1, SMAD5, SMS, SMTN, SPIN1, SPINT2, SPRR1B, SPRR3, SPRY2, SPTBN1,
SRC, SREK1IP1, SRPX, STK26, STT3A, TAGLN2, TBC1D1, TBXA2R, TCAF1, TCF21, TEK, TESC, TGFBR2, TGIF1, TIMM17B, TIMP3, TINAGL1, TM4SF1, TM4SF4, TMBIM1, TMEM100, TMEM158, TNFRSF12A, TNNC1, TREM1,
TRIM29, TSPAN13, TTN, TTR, TXNIP, U2AF1, UST, VASP, VDAC1, VIL1, VTN, VWF, WASF1, WIF1, WSB1, YPEL1, ZBTB18, ZNF430, ZNF586, ZNF665, ZSCAN18

Gene list: Niridazole
